Oxymetholone-1170 mg/kg in CMC-Rat-Liver-3d
Rattus norvegicus, Enrichr library DrugMatrix

Set type: genes differentially expressed in rat or human cells and tissues after a compound
Resource: https://ntp.niehs.nih.gov/drugmatrix/

Up-regulated or higher (316):
Abat Abcb6 Abcc2 Abhd14b Abtb1 Acaa1b Acaa2 Acads Acadvl Acsm2 Adh4 Adora3 Adra2b Agt Ahcy Aifm1 Ak3 Akr1a1 Akr7a3 Alb Amacr Aox1 Ap2m1 Apoa2 Apoe
Arhgap11a Arl1 Arpin As3mt Asgr1 Asgr2 Atp13a1 Atp5f1d Atp5mc1 Atp6v1c1 Azgp1 Baat Bckdhb Bnip3l Bola1 Bri3 Bsg C13h1orf115 C1qa C1qbp C3 C5h1orf50 C9 Ca3 Camk1
Cavin3 Ccs Cd74 Cdc42 Cdo1 Ces1e CES5 Chchd3 Cidea Cisd3 Clec4f Clk4 Clu Clybl Cnppd1 Col18a1 Commd6 Copb2 Cops6 Cox19 Cox7a2l Cpt1a Cpt2 Crym Csad
Csde1 Ctsf Ctsl Cuta Cyp2a2 Cyp2c6 Cyp2e1 Cyp3a18 Cyp3a23-3a1 Ddc Decr1 Dhrs1 Diaph1 Dis3l Dnpep Dohh Dpys Ebpl Echdc2 Eef2 Eif2s1 Eif2s2 Eif4ebp1 Eif5 Emc10
Emc3 Enpp2 Ephx1 Ephx2 Etf1 Ethe1 Exosc4 Exosc5 F5 Fah Fahd2a Fbxo9 Fbxw5 Fcna Fkbp11 Fmo1 Fmo3 Foxa2 Ftcd Fth1 Gadd45gip1 Gamt Gcgr Gchfr Gclm
Gdf15 Glyatl2 Gnmt Gpat4 Grhpr Grpel1 Gsta2 Gstm1 Gstp1 Gstt1 Gstt3 Guk1 Haao Hacl1 Hadh Hadhb Hao2 Herpud1 Hexa Hhex Hmga2 Hsd17b2 HSD3B Hsd3b7 Inmt
Irf2bpl Isca2 Isoc2b Itih3 Ivd Khk Klf9 Klkb1 Kmt2b Lamp1 Lamtor2 Lcat Ldha Ldhd Lias LOC364802 LOC679725 Ltap1 Macrod1 Map2k5 Masp2 Mat1a Mecr Mgat4b Mgmt
Mif Mocs1 Mpnd Mpp1 Mpst Mrpl16 Mrpl28 Mrpl32 Mrpl43 Mrpl52 Mrpl9 Mrps23 Mrps9 Msrb1 Mst1 Mtarc2 Nap1l4 Naxd Naxe Ndufb8 Ndufs7 Ndufv2 Net1 Nme2 Nob1
Nop53 Nqo1 Nr1h3 Nr1i2 Nrbp2 Nudt16l1 Orm1 Osgin1 Paics Pbld1 Pccb Pfdn5 Pfkfb1 Pgls Pgrmc1 Pigr Pitpnb Plbd2 Plekhf1 Plpp3 Pmpca Pnpla2 Pold4 Pon1 Ppie
Prdx1 Prph Psma2 Psma4 Psma6 Psmb3 Psmb4 Psmb7 Psmc1 Psmc2 Psmc4 Psmc5 Psmd12 Psmd13 Psmd2 Psmd3 Psmd4 Psme1 Psme4 Puf60 Pxmp2 Pxmp4 Rab17 Rab29 Rbks
Rbpms2 Rdh16 Reep6 Retsat Rex1bd Rexo2 RGD1564906 Rpl12 Rpl6 Rps10 Rps11 Rps17 Rps3a Rps6 Rpsa Sar1b Sars1 Sdf2l1 Sds Selenbp1 Serpina3m Serpina3n Slc22a1 Slc22a18 Slc22a7
Slc25a3 Slc25a30 Slc37a4 Smad5 Spp2 Stac3 Stard10 Stx5 Sult1e1 Swi5 Tbce Tfam Thap3 Thnsl2 Timm10 Timm13 Tmbim6 Tmem205 Tmem223 Tmem256 Tmem53 Tpd52l2 Tpsb2 Trap1 Trappc5
Trappc6a Ttc1 Ttc13 Txn1 Txndc15 Ugdh Ugp2 UGT1A6 Use1 Usp3 Vtn Wbp1l Wfdc2 Xylb Yipf1 Zeb1

Down-regulated or lower (284):
Aadac, Aadat, Abcc6, Acadm, Acly, Acox1, Acox2, Acsl1, Acsl4, Acss2, Acta2, Adh1c, Adhfe1, Adi1, Adss2, Agpat2, Akr1c14, Akr1d1, Aldh3a2, Aldh6a1, Amfr, Ang, Ankrd13c, Anpep, Apcs,
Arf4, Tat, Atp5mc2, Atp5mc3, Atp5po, Atp6ap2, Avpr1a, Banf1, Bkgd, Bmal1, Btg2, Bzw1, C4bpa, C4bpb, Calm2, Ccl6, Cd302, Cdc50a, Cdh1, Cela1, Cept1, Chpt1, Clp1, Clpx, Cltc,
Cmpk1, Col4a1, Cops9, Cox7b, Cp, Cpb2, Creld2, Crot, Cth, Ctsc, Ctsh, Cyb5a, Cycs, Cyp1a2, Cyp2c11, Cyp2c22, Cyp51, Cyp7a1, Dcxr, Depp1, Dgat2, Dhtkd1, Dio1, Uox, Dpyd,
Dstn, Dynlt3, Ebp, Ece1, Echdc1, Ehhadh, Eif4a1, Ergic1, Esd, F10, Fabp7, Fads1, Fads2, Fasn, Fetub, Fkbp1a, Fmo5, G0s2, G6pc1, Gabarap, Gbe1, Gc, Gck, Gclc, Gda,
Gk, Glod5, Glul, Gnpnat1, Gsap, Gsta3, Hacd2, Havcr1, HIAT1, Hibadh, HIST1H4B, Hmgcs1, Hnrnpk, Hnrnpm, Hp, Hprt1, Hrg, Hsbp1, Hsd17b12, Hspa5, Hspa8, Hspe1, Ibsp, Icam1, Igfbp3,
Il33, Insig2, Itih4, Kank1, Kdelr2, Pnp, Kmo, Kynu, Ldhal1, Lhpp, Lipc, LOC120101643, LOC120102456, LOC685548, Lrp1, Lsr, Lypla1, Mal2, Man1a1, Manf, Marchf6, Mcee, Mgat3, Mgst1, Mpc1,
Mrpl15, Msmo1, Mtarc1, Mtch2, Mvd, Myh9, Napa, Ndufb11, Ndufb5, Nedd8, Nfe2l2, Nlgn2, Nme1, Nnt, Nop10, Notch2, Npc2, Nptxr, Nrep, Nsdhl, Nt5e, Os9, Osbpl9, Otc, P4hb,
Pabir1, Pacc1, Pah, Papss2, Park7, Pcbp1, Pdia4, Pdia5, Pecr, Perp, Pgam1, Pgk1, Pgrmc2, Pkig, Pklr, Plbd1, Plg, Pmvk, Pnrc1, Polg2, Pon2, Ppa1, Ppp1r3c, Prodh1, Prodh2,
Pttg1ip, Rab38, Ran, Rarres2, Rbis, Rbp1, Rdh11, RGD1309362, RGD1565157, Rida, Rnase4, Rnf5, Rpl10, Rpl23, Rpl32, Rps19, Rps8, Sc5d, Scp2, Sdcbp, Sdhd, Sec11c, Sec22b, Sec23b, Selenop,
Sephs2, Serp1, Serpina10, Serpina3c, Serpind1, Sigmar1, Slc10a1, Slc16a1, Slc19a2, Slc2a2, Slc34a2, Slc39a8, Smim14, Smpd1, Snrnp25, Snw1, Snx3, Sparc, Spcs3, Sptbn1, Srd5a1, Ssr3, Ssx2ip, St3gal6, Stmn1,
Sub1, Sult1a1, SULT1C1, Sult2a1, Sumo3, Sypl1, Tfrc, Tgoln2, Timm8a1, Tm4sf4, Tm9sf2, Tmed10, Tmed2, Tmed7, Tmed9, Tmem254, Tmem97, Tmt1a, Tpt1, Tram1, Trappc13, Tsc22d1, Tsc22d3, Tsku, Tst,
Ttn, Tubb4b, Ugt2b15, Upb1, Uqcrh, Urah, Uso1, Vdac3, Vkorc1
